CPC005 HT29 24H-trimeprazine tartrate-10.0
Homo sapiens, Enrichr library LINCS L1000 Chem Pert

Set type: genes differentially expressed after treatment with a drug or compound
Resource: https://clue.io/

Up-regulated or higher (88):
ACSF2 ADH5 ADSL AKR1C2 AP3S2 ARHGAP35 ARPP19 ATP6V1D BTF3P11 C5 CAPN9 CASC3 CBLL1 CCDC144A CCNA2 CDC14A CDHR1 CLDN14 CLEC4M CLN3 COCH COPZ2 CXCL9 CYP2E1 CYP2R1
DCAF11 DENR DERA DHRS12 DNMT3L DSG2 EDA EDNRB ERC2 F11R FAM135A FBLN1 FFAR2 GHR GLO1 GNAI2 GPER1 HSPH1 HTR5A ILK JUN MARK1 MNAT1 NHLRC2 NOTCH1
PLP1 PLS1 PLS3 PLXDC1 PLXNA1 POLR1HASP PROS1 RBPJ RFPL2 RGS5 RPL18 SIKE1 SLC22A1 SLC29A1 SLC38A6 SLC3A2 SMC1A SNCA SOX11 SPINK2 SPPL2B SSTR3 TJP1 TRIM13 TRIM2
VCAN ZNF839 ZNF84 ZNF93 ZNHIT1 ZNRF4 ZP2 ZPBP ZRSR2 ZSCAN12 ZSCAN16 ZYX ZZEF1

Down-regulated or lower (31):
- DHRS2 (dehydrogenase/reductase 2)
- ADRA1A (adrenoceptor alpha 1A)
- JMJD6 (jumonji domain containing 6, arginine demethylase and lysine hydroxylase)
- ARRB2 (arrestin beta 2)
- OR10J1 (olfactory receptor family 10 subfamily J member 1)
- NPR2 (natriuretic peptide receptor 2)
- ARHGAP25 (Rho GTPase activating protein 25)
- ZWILCH (zwilch kinetochore protein)
- IGFALS (insulin like growth factor binding protein acid labile subunit)
- HES1 (hes family bHLH transcription factor 1)
- HHLA1 (HHLA1 neighbor of OC90)
- TAFAZZIN (tafazzin, phospholipid-lysophospholipid transacylase)
- EIF4A1 (eukaryotic translation initiation factor 4A1)
- ATP2B1 (ATPase plasma membrane Ca2+ transporting 1)
- EED (embryonic ectoderm development)
- SLC35F2 (solute carrier family 35 member F2)
- DTNA (dystrobrevin alpha)
- CHRNA2 (cholinergic receptor nicotinic alpha 2 subunit)
- CFLAR (CASP8 and FADD like apoptosis regulator)
- IL16 (interleukin 16)
- DPY19L2P2 (DPY19L2 pseudogene 2)
- CEP85 (centrosomal protein 85)
- HAVCR1 (hepatitis A virus cellular receptor 1)
- WEE1 (WEE1 G2 checkpoint kinase)
- CD4 (CD4 molecule)
- ZSCAN2 (zinc finger and SCAN domain containing 2)
- IMPG1 (interphotoreceptor matrix proteoglycan 1)
- IPO7 (importin 7)
- TMEM161A (transmembrane protein 161A)
- LHX1 (LIM homeobox 1)
- FAM234B (family with sequence similarity 234 member B)
